Organism: Homo sapiens
Source: Enrichr library RummaGEO DrugPerturbations 2025
Set type: genes differentially expressed after treatment with a drug or compound
Resource: https://rummageo.com/

Up-regulated or higher (729):
ARHGAP9, B4GAT1, CKAP5, WBP4, CAPRIN1, CD2AP, BCHE, TSPAN6, PTK2, BTBD7, DCAF12L1, FLNC, ECT2, ZFHX3, RHBDF1, KCTD3, FKBP10, ZNF618, RBFOX2, ARHGAP22, EGFLAM, ELOC, CLDN12, USP13, LRP12,
KIF5B, HOXA11, XPR1, CLTC, LGMN, MEX3D, BPNT2, EPB41L2, EEA1, TBX18, EXT1, AMOTL1, BUB1, KIF18B, HMGB3, PRXL2A, ERCC6, KDELR3, ROCK2, PRRC1, SEC24A, PPP1R13L, ZFYVE9, SOX17, NOVA2,
ITGA2, HOXD1, PRSS23, GPX8, GTF3C4, PLIN3, EXTL2, CSNK2A2, PXDC1, ATP11A, MAGI3, TEAD2, BFAR, OSBPL9, SPIRE1, TRIP6, ALPK3, MED19, ETV5, THSD1, GALNT6, EPN2, ATF6, SNCAIP, NCKAP1,
LGALS1, DIP2B, MRPL15, MAPK6, ERG, DAG1, LIMA1, SPART, ARHGEF15, AGPAT5, UBE2Z, EIF4G2, TMEM217, SCARB2, DST, GALNT1, C8orf48, CEP170, C18orf54, TYRO3, FARP1, MAP4, SHROOM4, TSPYL5, CDH13,
PFKP, KIAA1549L, CCND1, AKT3, XXYLT1, YWHAE, UGGT1, SHISA4, HS2ST1, TMEM115, ALX1, CNRIP1, BTBD1, PNMA2, SEC14L1, PRKAR1A, CTSL, FERMT2, RHNO1, PKP4, PPP3CA, MAN2A1, FKBP9, MYO5A, MMRN2,
SACK1D, SMARCA5, EFNA5, ISL1, BMP4, PLOD1, NEK2, FKBP1A, SLTM, ZDHHC13, EIF2S2, AKAP12, LRRC41, YEATS2, TCF15, KNL1, PAK4, CRIM1, BMPR2, WASF1, KIF1C, F2RL2, SNCG, PPFIBP1, ITPR2,
CACNA2D1, ASAP1, WWC2, RAPH1, RAB13, FRMD4A, CRYBG3, SLC16A1, GPRASP2, SCD, EHD2, GPT2, PCGF2, DNPEP, CISD1, HECW2, MPZL1, PHTF1, PPM1D, VAPB, RAB11FIP5, SH3GL1, VANGL1, CFI, IKBIP,
USP9X, IWS1, P4HB, HOXD3, MDK, SCARA3, LAMA4, TJP2, ALDH1A2, FABP5, PPP2R1B, PROCR, SLC35E4, SYNPO, RNASE1, ZWILCH, CC2D2A, PDGFA, PALMD, HOXD4, SUSD5, NCAPH, NUP98, ITGB1, CMBL,
PSMD5, B3GNT5, TTLL10, USP48, VPS35L, RCN1, CTIF, CDC42BPB, BTRC, TSPAN5, GDF3, KIF18A, FNDC3B, TEAD4, GFOD2, PFKM, IFT56, FBN1, CENPF, KAZN, OSBP, DOK4, PALM2AKAP2, RRAS, FLNB,
USP14, PLOD3, SLC35G2, NALF1, GALNT15, TOX2, PAFAH1B2, SEC31A, SPECC1L, MAST4, HYAL2, NR5A2, SBF2, DENND5B, TMEM98, PKN3, DOCK1, HMGA1, NAV1, FGD1, HOXC10, LHFPL6, GOLM1, ARHGAP29, FAM234A,
HMGXB4, POPDC3, CCNB1, KIF2C, MYO1E, F2R, SYT1, PRKAA2, CSNK1E, ACACA, KATNAL1, LIPG, NOMO1, MPG, ALCAM, SLC39A14, CNTNAP3C, COL5A2, WDFY1, CLIP1, COL5A1, AVEN, TMEFF2, RBMS3, ANGPT2,
PAIP1, SEPTIN8, TACC1, HMMR, IPO11, ALDH18A1, TPX2, MTX2, ITGAV, UNC13B, CARD6, FSTL1, NDRG4, KISS1, GNPNAT1, ABL2, DDR2, ITSN1, TBC1D3E, HOXA10, YIPF3, GART, PSMD7, DDAH2, P3H4,
ZBED3, PARVA, VPS18, TMEM237, NR2F1, SLC9D1, ENAH, PRKCE, LOXL2, CENPA, DHX32, SELENON, DOCK6, STAU1, DNAJC13, ENTREP3, CCNYL1, KDELR1, PSMB5, B3GLCT, ARSJ, LRRC20, LRP6, SLC9A1, MTMR6,
PGM2, FSCN1, TIPE3, SNX4, TCIM, NLGN4Y, MECOM, SULT1C4, PLEKHG5, MYH10, PLXNA2, LMCD1, PPP1R3B, CCNB2, FOXL1, CENPN, SLC16A2, FNBP1L, NPAS2, ADAMTSL1, TOP2A, METAP2, OSBPL6, LAMC1, SFRP1,
FGF16, TFG, PTX3, FEZ2, GJD3, WDFY3, IGF2BP2, KIRREL1, IQCJ-SCHIP1, GBA1, ST8SIA2, LAPTM4B, CFAP20, UBAP2, CYSTM1, KANK2, ASPM, ARL8B, PRC1, YES1, PYCR1, PLPP3, LAMP1, MAP4K5, TRIP10,
RAI14, HOXB5, SEC63, RAB3B, TMEM47, CDCA8, ETV4, RRM2B, CASP7, RBMS2, PEG10, PNPO, PDCD1LG2, CANX, GNAI1, CABLES1, DHFR, MYO1B, RALA, FBLIM1, SELENOW, KIF15, CHMP5, NUSAP1, MMP14,
NHSL1, ZFTA, RDX, NQO1, FBXL7, APBA1, SHC1, FAM107A, CAPN2, SERPINH1, INPP5A, KDELR2, PALS1, B4GALT2, DCTN4, DNAAF4, LMAN1, CTNNA1, CDYL2, GTF2H1, TAX1BP3, GABRE, PDE7B, GGT5, HJURP,
CASKIN2, ADAM9, DDX42, PHAX, NFE2L1, EFNB2, IDE, UBR5, BOD1, APOLD1, MAP4K4, HHIP, FOXC2, KIF23, SEC24B, PTPRF, FGFR1, PTMS, KANK1, YME1L1, TLCD5, FOCAD, JADE3, PDIA6, VRK2,
RASIP1, JUN, PDIA4, FAM222B, PDE10A, TGFBRAP1, FARP2, CLDN11, JPT2, IER3, PDGFB, ABCA3, NME7, SEC23A, PPP2CB, COPG1, IGF2BP1, HMGA2, SEPHS1, FMNL2, NEDD9, ADAMTS6, ANO10, CTSB, RAB5A,
PDE4B, KIF20A, PCBD1, FAM171A1, RPP25, MTMR2, COPS6, WASL, TSPAN8, YBX3, NNMT, PRR11, ACLY, SASH1, DNMBP, SEC23IP, AMOTL2, CSE1L, EMC1, BMAL2, TRIM6-TRIM34, ANXA2, GJA1, ZFR, UBTD2,
RNF152, MCAM, HSP90B1, KIF11, PIK3CB, TMEM132A, ARMCX1, IGF2BP3, MXRA7, ARFGEF2, ZMYM4, RASAL2, DBN1, FAF2, KIAA1191, PHLDB1, ADGRL4, DOLK, IFT54, CDC25C, ARMC9, CAMSAP2, PTGFRN, ASH2L, CFAP97,
ABL1, CD59, GNA12, ATP6V1D, DTYMK, TRNP1, FIGN, PTPRK, PLXNB1, NANOS3, FUT1, AURKA, PIGN, ASPH, SMARCD1, UBE2G1, MARCKS, PDE3A, CDKN3, ZBTB38, EXT2, ZW10, CDC27, MIMS1, HYOU1,
THSD4, MRPS7, PTPRG, SRPK1, CCDC71L, RTL6, PTTG1IP, SPRTN, IGFBP2, IGFBP4, DHX29, ESPL1, RBBP9, TMEM184B, ALDH7A1, VAT1, PON2, SEMA3F, CAVIN1, PTPN11, LRRC42, VEZT, MNAT1, RHOB, SLC35F2,
MACF1, DHX34, TMEM54, CBX2, HNRNPLL, NAA50, BCL10, EXOC5, WEE1, TIE1, KIF3B, NBAS, EPHB2, TAF1B, HSPA4, ARHGEF28, PDS5A, ZNF704, KPNA2, MMRN1, PHF14, RTN4, ICAM2, DCAF6, RNF8,
MYO10, MAPK12, ENG, GTF2IRD1, UBE2C, KLHL29, ZFPM2, ENTPD7, MYCT1, CLEC1A, ARHGAP24, MORF4L2, SEL1L, MLIP, LAMB1, SEPTIN11, FAM174B, CALU, SRPX, PTTG1, MED20, TACR1, TCTN3, TIMELESS, S100A9,
ANKRD17, MKI67, FAM171A2, MFAP1, ARPC1A, MARCHF3, YWHAG, TTK, ARHGAP23, SEC24D, NEDD4L, FAR2, FAM171B, MBNL2, CKAP2, DDX52, KTN1, CREB3L2, OIP5, CPSF2, KIF20B, DYNC2I2, ARFGEF1, APP, MYO6,
ECPAS, SGCE, PEDS1, FDPS, MPZL2, PLA2R1, DCBLD2, MTHFD1L, SPINK5, EDN1, SPSB1, EHD4, CNN3, PPIC, MYL6B, SPATS2L, SLC30A9, DHDDS, MCFD2, HOXD8, TBC1D16, HECTD1, KIF14, SFXN1, NECTIN2,
SMG8, ZDHHC9, FZD4, SMARCC1, ST6GALNAC3, CALR, MRFAP1, HRNR, SLC43A3, ITGB8, TRIP12, RPN2, BBS7, SLC44A1, USO1, POGLUT3, NOX4, USP22, DYNC1H1, BCAR3, GABBR2, NFU1, NDUFS1, MDFI, ANKRD50,
NTAN1, TM7SF3, GNA11, TXNDC5, EFEMP1, ADSS2, CPXM2, MBTPS2, STT3A, C1R, PTPN21, STMN1, S100A13, NECTIN1, NRP2, HSPA4L, PACSIN3, FHL2, TNFAIP1, WASHC5, OTUD7B, IPO7, TWSG1, PTPN14, TCEAL6,
SEPTIN2, TRIO, NDST1, ESCO2

Down-regulated or lower (1094):
ABAT, ABCA7, ABHD17A, ABHD18, ABTB1, ACAA1, ACAP1, ACSS1, ACTR5, ADA2, ADAM28, ADAM8, ADAMTS10, ADAMTS14, ADAMTSL4, ADAP1, ADCY7, ADGRB1, ADGRE1, ADGRE2, ADGRE3, ADGRE5, ADGRG5, ADGRV1, ADPGK,
AGAP2, AGAP5, AGAP6, AGER, AIF1, AIFM3, AIM2, AKAP17A, AKNA, AKT2, ALDH3B1, ALDH5A1, ALG13, ALK, ALOX15B, ALOX5, AMN, AMPD3, AMT, AMY2B, ANKMY1, ANKRD13D, ANKRD34B, ANKRD44, ANKZF1,
AOAH, AP1G2, APBB1IP, APBB3, APOBEC3A_B, APOBEC3G, APOBR, AQP9, ARAP1, ARAP2, ARHGAP15, ARHGAP25, ARHGAP30, ARHGAP33, ARHGAP45, ARHGAP9, ARHGEF1, ARL4C, ARMH1, ARRB2, ARRDC1, ARRDC5, ASAH1, ASB2, ASCL2,
ASGR2, ASTL, ATF7IP2, ATG10, ATG16L2, ATG4D, ATP10A, ATP2A3, AURKAIP1, AUTS2, AZIN2, BACH2, BANK1, BATF, BCL11A, BCL11B, BCL2, BCL2L15, BEND5, BEST1, BEX2, BICDL1, BIN2, BLK, BLNK,
BMP8A, BMP8B, BTAF1, BTK, BTLA, BTN3A3, C10orf105, C11orf21, C12orf42, C16orf54, C19orf38, C1D, C1orf162, C1QTNF3, C20orf202, C2CD2L, C2orf68, C2orf92, C5AR1, C5orf58, C9orf72, CA5B, CACNA1A, CACNA2D2, CACNA2D3,
CACNB1, CACNB2, CADPS, CALY, CAMK1D, CAPN10, CAPN3, CARD11, CARMIL2, CARNS1, CASZ1, CATIP, CATSPER2, CBX7, CCDC107, CCDC154, CCDC30, CCDC57, CCDC88B, CCL3, CCM2, CCR1, CCR2, CCR6, CCR8,
CD163, CD180, CD19, CD1C, CD1D, CD1E, CD2, CD226, CD244, CD247, CD28, CD300E, CD300LF, CD33, CD37, CD3D, CD4, CD40LG, CD48, CD52, CD53, CD7, CD72, CD74, CD79A,
CD79B, CD80, CD84, CD86, CD8A, CD96, CDA, CDC42BPG, CDC42SE1, CDK11A, CDK5RAP3, CDKN2D, CEACAM4, CELA1, CENATAC, CEPT1, CERKL, CERS4, CFP, CHI3L2, CHKB, CIDEB, CIITA, CILP, CIMAP2,
CLASRP, CLCNKA, CLDN15, CLEC12A, CLEC17A, CLEC1B, CLEC2D, CLEC4D, CLEC4E, CLEC4F, CLEC7A, CLIC5, CLK3, CLSTN1, CLYBL, CMTM2, CNKSR1, CNNM3, CNTRL, COL9A2, COLQ, COQ8A, COQ8B, CR1, CRB2,
CRIP3, CROCC, CROCC2, CRTAM, CRTC1, CRTC2, CSAD, CSTA, CTC1, CTLA4, CTSH, CTSW, CXCR3, CXCR5, CXorf65, CXXC1, CYB561D1, CYB561D2, CYBA, CYBB, CYBC1, CYP2D7, CYSLTR1, CYTH1, CYTH4,
CYTIP, DAPP1, DCT, DCUN1D2, DDX39B, DEF6, DEGS2, DENND1C, DENND2D, DENND4B, DGKD, DGKZ, DHRS1, DLEC1, DLX4, DMAP1, DMTF1, DNAH1, DNAI2, DNASE1, DNHD1, DNTT, DOCK11, DOCK2, DOCK8,
DOK1, DOK2, DOK3, DPEP2, DPP7, DTHD1, DTX1, DTX4, DUSP28, DYRK2, E4F1, EDAR, EFCAB8, EFHC2, EHBP1L1, ELMOD3, EMB, EML2, EMP3, ENGASE, ENO3, ENTHD1, EOMES, EPHA10, EPHB6,
ERCC5, ERMN, ERP27, EVI2B, EVL, EXPH5, EZH1, F5, FAM110C, FAM111A, FAM178B, FAM184B, FAM209A, FAM229A, FAM76A, FBXO41, FBXO44, FBXO9, FBXW4, FCER1A, FCER1G, FCER2, FCGR1A, FCGR2B, FCHO1,
FCHSD1, FCMR, FCRL1, FCRL3, FCRLA, FCRLB, FERMT3, FGD2, FGD3, FGL2, FHIP1B, FLT3, FLT3LG, FMNL1, FMO5, FOLR2, FPR2, FPR3, FRK, FRMPD3, FUT7, FXYD7, FYB1, FYRD1, GAB3,
GAK, GALNT12, GALNT3, GAPT, GAS7, GATA1, GBP2, GBP5, GCA, GCNA, GDPD3, GFI1, GFRA2, GGA3, GGT7, GHDC, GIPR, GLIPR2, GLRX, GLT1D1, GMFG, GMIP, GNA15, GNG2, GNG7,
GOLGA7B, GOLGA8A, GOLGA8B, GOLGA8R, GPA33, GPCPD1, GPR132, GPR155, GPR171, GPR174, GPR20, GPR35, GPR55, GPR68, GPRASP1, GPRIN3, GPS2, GPSM3, GPT, GREM2, GRK2, GRK3, GRK6, GSDMB, GSE1,
GSTK1, GUCY2C, GZMB, GZMH, GZMK, HACD4, HAVCR2, HCK, HCST, HDAC10, HDAC6, HECA, HENMT1, HEXD, HGD, HLA-A, HLA-DMB, HLA-DOA, HLA-DPA1, HLA-DQA1, HLA-DRA, HLA-DRB1, HLA-F, HNRNPH1, HPGD,
HRH2, HS3ST3B1, HSD17B4, HSD17B7, HSH2D, HSPA6, HVCN1, ICAM3, ICOS, IDNK, IFFO1, IGFLR1, IGLL5, IGSF6, IKBKB, IKZF1, IKZF2, IKZF3, IL10RA, IL11RA, IL12RB1, IL16, IL18, IL18RAP, IL1RN,
IL24, IL2RA, IL2RG, INPP4A, INTS6L, IPCEF1, IQGAP2, IQSEC1, IRAG2, IRAK4, IRF3, IRF5, IRF9, ITGAL, ITGAX, ITGB2, ITGB7, ITIH3, ITK, JAML, JMJD7-PLA2G4B, JUND, KAT8, KCNA3, KCNAB3,
KCNC3, KCNH3, KCNIP2, KCNK5, KCNK6, KCNMB1, KCNN4, KCNQ1, KCTD13, KDM5D, KDM7A, KHDRBS2, KIAA0513, KIR2DL3, KIR3DL2, KIZ, KLHDC7B, KLRB1, KLRC2, KLRC4-KLRK1, KLRK1, KMO, KRI1, KRT73, KRT74,
KYNU, L3MBTL1, LAG3, LARGE2, LAX1, LCK, LCN10, LCP2, LEF1, LENG8, LETMD1, LFNG, LGALS12, LHFPL7, LHPP, LILRA1, LILRA2, LILRA3, LILRA6, LILRB1, LILRB2, LILRB5, LIMD2, LIME1, LINGO3,
LIPN, LLGL2, LOC102724971, LONP1, LOXHD1, LPAR2, LRCH4, LRFN1, LRRC25, LRRK2, LRRN2, LRRN3, LTB4R, LTB4R2, LY6G5B, LY86, LY9, LYG1, LYPD2, MACROH2A2, MAF, MAFB, MALT1, MAN2A2, MAP4K1,
MAPK8IP3, MARCHF9, MASP2, MAST3, MBOAT1, MCEMP1, MCTP2, MDM4, MEFV, MEI1, MFSD6L, MIB2, MIGA2, MKNK1, MLLT6, MNDA, MOB3B, MPO, MPP7, MPPE1, MRNIP, MS4A1, MS4A14, MS4A4A, MS4A4E,
MS4A6A, MS4A7, MSL2, MSS51, MUTYH, MXRA8, MYB, MYBPC3, MYH11, MYO15B, MYO18A, MYO1F, MYO1G, MYOM1, MYSM1, N4BP2L1, N4BP2L2, NAIP, NBEAL2, NBPF19, NCALD, NCF1, NCF2, NCF4, NCKAP1L,
NCR3, NDRG2, NDUFA2, NEU3, NEURL1, NFE2, NFKBID, NHERF1, NIBAN3, NIPSNAP3B, NIT1, NKTR, NLRC3, NLRC4, NLRP1, NLRP4, NLRP6, NME8, NMNAT3, NOD2, NOTCH2NLC, NPIPA2, NPIPB11, NPIPB13, NPIPB2,
NPIPB4, NPIPB5, NPL, NPRL2, NR1I2, NR4A1, NSUN5, NT5C, NUDT22, NUP210, NXF1, OCM, OFD1, OLIG1, OPRD1, OR10G3, OR52I2, OR52N4, OR56B1, ORM1, ORM2, ORMDL1, OSBPL7, OSCAR, OVGP1,
OXER1, P2RX5, P2RX7, P2RY10, P2RY13, P2RY14, P2RY8, PABIR3, PABPC1L, PABPN1, PAG1, PARD6B, PARP15, PARP6, PARP8, PARVG, PAX5, PBX4, PCDHA6, PCED1A, PCED1B, PCF11, PCGF3, PCMTD2, PCOLCE,
PCSK7, PDCD1, PDE4A, PDE6B, PDE6C, PDE7A, PDZD4, PEDS1, PGAP3, PHF1, PHF12, PHKG1, PHKG2, PHYKPL, PIK3R5, PIK3R6, PIKFYVE, PILRA, PIM2, PLA2G4B, PLA2G7, PLCB2, PLCXD3, PLEKHA2, PLEKHG3,
PLEKHO1, PLXDC2, PLXNC1, PNISR, PNKD, PNKP, PNMA3, PNOC, POLG2, POPDC2, POU6F1, PPAN-P2RY11, PPIL2, PPM1M, PPM1N, PPP1R17, PPP1R9B, PRDM1, PRG2, PRKCB, PRKCD, PRKCQ, PRLR, PRMT7, PRR33,
PSMB10, PSMB9, PSTPIP1, PTCRA, PTGER2, PTGIR, PTK2B, PTPN18, PTPN22, PTPN6, PTPN7, PTPRC, PTPRCAP, PTPRU, PVRIG, PXYLP1, PYCARD, PYGM, PYROXD2, R3HDM2, RAB11FIP4, RAB24, RAB4B, RABGAP1L, RABGGTA,
RAD9A, RADX, RALGPS1, RAP1GAP2, RASAL3, RASGRP1, RASGRP2, RASSF1, RASSF3, RBM47, RBM6, RBP7, RCSD1, REC8, REM2, RETREG1, RFPL2, RGPD1, RGS1, RGS14, RGS19, RGS2, RHD, RHEX, RHOF,
RHOH, RHOXF1, RIN3, RINL, RIPK3, RIPOR2, RNASET2, RNF166, RNF175, RNF220, RNF44, RNPC3, RNPEPL1, RPGRIP1, RPP21, RPS6KA1, RSKR, RSRP1, RTN1, RTP5, RUBCN, RUBCNL, RUNX2, S100A12, S100A4,
S100A8, S100Z, S1PR5, SACK1H, SAMD3, SAP25, SASH3, SBF1, SBK1, SCIMP, SCML4, SCNN1D, SCO2, SDR39U1, SDSL, SEC31B, SECISBP2, SELL, SELPLG, SEMA3C, SEMA4A, SEMA4D, SEPSECS, SEPTIN1, SEPTIN6,
SERPINA1, SETD6, SEZ6L, SFI1, SFRP4, SGF29, SH2B2, SH2D1A, SH2D2A, SH2D3A, SH3BP1, SHISA8, SIDT1, SIGIRR, SIGLEC10, SIGLEC16, SIGLEC6, SIGLEC7, SIGLEC9, SIPA1, SIRPB1, SIRPG, SIRT7, SKAP1, SLA2,
SLAMF1, SLAMF6, SLAMF7, SLC11A1, SLC12A9, SLC14A1, SLC15A2, SLC22A15, SLC22A25, SLC25A42, SLC25A45, SLC28A3, SLC34A1, SLC4A4, SLC6A20, SLC7A3, SLC7A8, SLC9A9, SLCO1B1, SLCO3A1, SLFN12L, SLFN13, SMAP2, SMIM34, SMIM35,
SNAI3, SNTG2, SNX15, SNX20, SNX27, SOAT2, SORCS3, SORL1, SP140, SPATA13, SPDYE4, SPG7, SPI1, SPINK2, SPNS1, SPTSSB, SRGAP2, SRRM2, ST8SIA1, STAC3, STAP1, STARD3, STAT4, STIMATE-MUSTN1, STK10,
STK17B, STK38, STK4, STXBP2, SUGP2, SULT1A1, SUSD3, SVOP, SYK, SYTL1, SYTL3, SYVN1, SZT2, TAF10, TAF1C, TAFA1, TAFAZZIN, TAGAP, TARBP1, TBC1D10C, TBX21, TBXAS1, TCAP, TCEANC, TCIRG1,
TDRD6, TEC, TEKT4, TELO2, TENM1, TEP1, TFAP2E, TFCP2L1, TFR2, THEMIS, THEMIS2, TIAM1, TIGIT, TIMD4, TIPE2, TIRAP, TLR10, TLR2, TLR5, TLR6, TLR8, TMC6, TMC8, TMCO6, TMEM116,
TMEM131L, TMEM175, TMEM255A, TMEM259, TMEM268, TMEM63C, TMEM71, TMEM86B, TMIGD2, TMOD4, TNFAIP8, TNFRSF13B, TNFRSF13C, TNFRSF14, TNFSF13B, TNK2, TNNI2, TNNT3, TOGARAM2, TP53I13, TPH1, TRABD, TRADD, TRAF3IP3, TRAPPC12,
TRAPPC2, TRAT1, TREML2, TRERF1, TRIM52, TRIM73, TRMT2A, TRPC6, TRPV2, TSEN54, TSHZ2, TSLIG3C, TSPAN32, TSTD1, TTC16, TTC24, TTC31, TTC39C, TTLL3, TTR, TTYH2, TVP23A, TYK2, TYROBP, TYSND1,
UBAP1L, UBASH3A, UBE2G2, UBXN11, UCP2, UCP3, UNC13D, UPK3A, USF1, USF2, USP20, UTF1, UTS2, VAMP1, VAMP8, VAV1, VMAC, VNN2, VPREB3, VPS16, VSIG4, VSIR, WAS, WDFY2, WDR37,
WDR55, WDR91, WIPF1, WNT1, WNT10B, WNT11, WNT16, WNT6, WNT7A, WRAP73, XCL1, XCL2, XKR7, XYLT1, YPEL3, ZACN, ZAP70, ZBP1, ZBTB25, ZBTB37, ZBTB7B, ZC3H12B, ZC3H12D, ZFAND2B, ZFP36,
ZMAT1, ZMIZ2, ZMYM6, ZNF101, ZNF121, ZNF169, ZNF208, ZNF212, ZNF224, ZNF276, ZNF333, ZNF335, ZNF33A, ZNF345, ZNF385A, ZNF397, ZNF417, ZNF431, ZNF439, ZNF506, ZNF514, ZNF518A, ZNF558, ZNF641, ZNF655,
ZNF675, ZNF682, ZNF688, ZNF692, ZNF699, ZNF700, ZNF708, ZNF736, ZNF76, ZNF783, ZNF793, ZNF808, ZNF814, ZNF83, ZNF831, ZNF846, ZNF862, ZRSR2, ZXDC

Gene set: GSE60217 1 V 0 INOSINE HUMAN
Study: GSE60217
